Mll-Enl Induces Mixed Lineage GSE84988 3
Mus musculus, Enrichr library RNAseq Automatic GEO Signatures Mouse

Study: GSE84988
Set type: genes differentially expressed between conditions of a GEO RNA-seq study

Up-regulated or higher (250):
Zscan18 Npy Slfn1 Ctsd Fmnl1 Tgfbr2 Itga2b Ctsl Myh9 Cast Tnfsf14 Lyz1 Creb3 Mmp13 Dusp5 Wfdc18 Wnt5b Hip1 Plec Msr1 Tnfrsf23 Mfge8 Gpr183 Ptms Trp53inp2
Ubash3b Mmp8 Pira2 Slc45a3 Lcp1 Tgfbi Fam78b Wipf2 Ypel2 Metrnl Card11 Lilrb4b Clec4a3 Klf6 Id2 Fxyd5 Bmyc Por Gm10693 Cdh1 Itgam Ccdc200 Nt5e Sdc4 Timp2
Lrpap1 Cpeb2 Il12rb2 Rgs1 P2ry14 Tpd52 Lrrfip1 Nrip1 Tdrd5 Scimp Cd180 Padi2 Smim3 Adgrg7 Myadm C3ar1 Itk Snx20 Wfdc17 Il1a Zc3h12c Hmgn3 Slc6a4 Ccl12 Olfm1
Smox Cd53 Cd274 Akap6 Pira1 Slc9a4 Atp6v0d2 Apol8 Col5a1 Kctd11 1810010H24Rik Ifi205 Capg Adgre1 Phf11b Epcip Gcnt1 Cd300ld Ccl2 Chmp1b Macrod2 Lpp Zfp36l1 Acvrl1 Tec Nr4a3
Adora2b Hcar2 Fuca1 Adgrg6 Nrp1 Arhgap25 Crip1 BC094916 Cd84 Smurf1 Pld3 Ctss Ahnak2 Adam8 Sirt2 LTO1 Pgap1 Capn2 Slfn5 Dip2a Upp1 Arl4c Slc23a2 Cacnb4 Tnfsf8
Samsn1 Mmp12 Notch2 Trim30a Cd80 Vwa5a Il18rap Fn1 Ctsh Serpinb10 Plek Tmsb10 Plxdc1 F2rl2 Fblim1 Ifi30 Slc25a17 Ctla2b Hdc Serpinb2 Alox5 Xylt1 Chrne Slc37a3 Hmox1
Atp6v0a1 Evl Apobr Plbd1 Lilrb4a Myo1e Cyp4f18 Cd200r1 Ctsb Gpnmb Pmepa1 Met Il7r C1qb Adora3 Gab3 Arhgap6 Btg1 Basp1 Tmem184a Gbp2 Creb5 Tmem64 Akr1b8 Thbs1
Csf1 Arhgef10l Plekho2 Sulf2 Satb1 Mast4 Lgals3 Tarm1 Ngly1 Slc15a3 Bcl2 Havcr2 Ahnak Ifitm6 Ctse H2-T23 Ecm1 Qpct Niban2 Ell2 Gm13292 Dhrs9 Ptprn Anxa1 Spp1
Shisa5 Rnase4 Ftl1-ps1 Plcl1 Gsap Colec12 Syk Rab39a Inpp4b Il27ra Bhlhe40 Fyb1 Jak2 Ccl6 Pid1 Pirb Tuba1a Hlf Ms4a4c Il1rn Zfp1009 Csf2rb Cdh17 Myo1d Slfn2
Gvin-ps2 Atp7a Gns Sema4d Ephx1 Adamtsl5 Slamf7 Tlr3 Csf2rb2 Ccl9 Niban1 Xdh Ctsa Pf4 Cav1 Cxcl3 Osbpl3 Irf5 Plin2 Akr1c18 Ppt1 Stra6l Fam13a Ccl17

Down-regulated or lower (250):
Mcm6, Clpp, Wfikkn1, Tsnax, Svip, Spag4, Prtn3, Pou5f2, Bri3bp, Sgf29, Ccnb2, Rilp, L2hgdh, Gm7353, Med18, Plcxd1, Rpa2, Gm6793, Zfp874a, Angptl3, Gpr141, Dagla, Cmtm8, Tshb, Zbed6,
Slc60a2b, B3galt4, Lbhd1, Miso1, Nup62, Erdr1x, Kbtbd8, Ccne2, Mrpl49, Zfyve19, E130308A19Rik, 6820431F20Rik, Nop56, Topbp1, Zfp867, Polr2m, Zmynd10, Mrpl2, Mpst, Zfp771, Gm16867, Tufm, Itga4, Dnaaf10, Hax1,
RP24-364D22.5, Gm6741, Btnl9, Pdcd4, Polq, Iws1, Samd1, Hus1, Dcaf17, Rhbdl3, Seh1l, Fkbp4, Mybl2, Mcat, Cbx4, Clec11a, Lig1, Pex2, Brca2, Dut, Fbxo4, Dynlt2a2, Klhl23, Mansc1, Exd2,
Slc68a1, Dtymk, Poc1b, Skp2, Lonrf1, Zbtb12, Igha, Rnls, Taf9, Rpl32, Mrpl9, Rad51ap1, Mgl2, Plekhf1, Tprn, Ska1, Srp68, Lyl1, Clec12a, Mcm2, BC052040, Fzd7, Ropn1l, E2f1, Sack1a,
Ydjc, Hdhd2, Pgcka1, Mrps30, Gatm, Ticrr, Tmx4, Lrrc59, Rcc1, Col20a1, Slc25a39, Kctd3, Toe1, Dtl, Pim1, Cd160, Zfp623, Cth, Oxnad1, Mrm2, Slc25a33, Stoml2, Kbtbd6, Atad5, Xk,
Orc5, Ncmap, Rpl13a, Gm4767, Msantd3, Znhit3, Ift38, Fem1a, Asns, Aarsd1, Rpl41, Pcgf5, Nsmce4a, Rffl, Uhrf1, Qser1, Cdt1, Gpsm2, Slc5a5, Trmo, Bcl2l14, Gm13899, Mlycd, Poc1a, Gm6882,
Clspn, Slc35d2, Otogl, Sult6b1, Cox18, Rps15a-ps7, Slc7a5, Ccdc122, Rnf113a1, Ftsj1, Cdk8, Cmtm7, Ctsg, Gm16236, Rpl17-ps9, Shoc2, Elane, Guf1, Glce, Gstm5, Commd5, Ddx31, Cdca7, Cfap44, Fam220a,
Btbd19, Rbks, Neil3, Yif1b, Gm10076, Tmem240, Gvin-ps4, Gm15772, Zbtb8a, Slfn9, Ndufa10, Sac3d1, Capn9, Cdc45, Dhrs7b, Zfp568, Igkc, Mbd4, Fra10ac1, Farp1, Psmc3ip, Isoc1, Efcab7, Nmnat1, Fzr1,
Ccdc127, Exosc5, Xndc1, Kntc1, Gm18609, Pomt1, Xpo4, Gm15807, Tmem267, Lin52, Igkv1-117, Gm26943, Rack1, Mamdc2, Cyp39a1, Adrm1, Rgcc, Rad51b, Chlsn, Limd2, Cnpy4, Ctu1, Ap1m1, Orc1, 2610318N02Rik,
Czib, Uqcrq, Gm45208, Shmt2, Mrip-ps, Rps25, Stk26, Gm44833, RP23-325D10.3, H2-T13, Mamdc4, Map3k15, Wdr74, Zfp770, Tgtp2, Suclg2, Rnf113a2, Rfc5, Smad5, Dph7, Rpl8, Kcnj14, Lgr4, Metrn, Phf19
